# Bromodomain Inhibitor Mtor Lx95 GSE155923 1

Organism: Homo sapiens
Source: Enrichr library RNAseq Automatic GEO Signatures Human
Set type: genes differentially expressed between conditions of a GEO RNA-seq study

Up-regulated or higher (250):
AAMDC, ABCB8, ABCG1, ABTB1, AC240274.1, ADCK5, AF011889.5, AMPH, APC2, APLP2, APPL2, ARC, ASTN1, ATCAY, ATP13A2, ATP2B4, ATP9A, BBS1, BBS2, BCL11A, BMERB1, BMF, BRD3, C14orf132, CADM1,
CADM2, CALCOCO1, CAMTA1, CAPN5, CAPS, CARHSP1, CASTOR3P, CBLN1, CD99L2, CDC42EP4, CDKN2D, CDON, CERK, CES4A, CETN2, CHST1, CHST2, CLBA1, CLGN, CLIP2, CLIP3, CRTAC1, CSAD, CSPG4P10, CSPG4P12,
CSRNP2, CTSF, CTTNBP2NL, CYP2D6, D2HGDH, DACT3, DCAKD, DCXR, DENND3, DENND5A, DGKI, DIP2C, DISP3, DNASE1, DNASE1L2, DPYSL2, DUSP18, EFCAB12, EFNB2, EFR3B, EGR4, EPHB1, ERBB2, EVI5L, FAM13B,
FAM220A, FAM234A, FRAT1, FUT8, GAL3ST4, GALNS, GARRE1, GDE1, GDF11, GFOD3P, GOLGA2P7, GRN, H1-0, H1-10, H1-12P, H1-4, H2AC10P, H2AC11, H2AC19, H2BC19P, H2BC20P, H2BC21, H2BC5, H2BC8, H3C10,
H3C14, H3C15, H4C15, HDAC5, HDAC6, HELZ2, HEMK1, HERC2P2, HERC2P3, HEXD, HGFAC, HS6ST1, ID1, IFFO2, IGF1R, IGSF3, IQCN, ITIH4, IZUMO4, KDM5B, KIF21B, LBH, LMLN, LPCAT1, LUC7L,
LYPD6, MAGED4B, MAN2B1, MAP3K14, MAP3K3, MAP6, MAPRE3, MATCAP1, MCRIP1, MEIS2, METTL25B, MORN1, MPND, MPRIP, MRNIP, MUM1, MYO5A, NACAD, NAGK, NATD1, NBPF1, NCAM1, NDRG4, NFASC, NOMO1,
NPHP4, NUTM2D, P3H1, PABPC1L, PAPSS1, PGBD5, PHC1, PHYKPL, PI4KA, PINK1, PLCG1, PLXNA3, POU3F1, PPP1R12C, PPP2R2B, PPP2R3A, PPP2R3B, PRMT2, PTCH1, PTN, PTPRN, PYGB, QSOX1, RABL2B, RGS12,
RHOB, RHPN1, RNF122, RNF123, RP11-152F13.13, RP4-740C4.5, RP5-966M1.6, RPS6KA2, RSPH3, SCN3B, SCNN1D, SECISBP2, SEMA4B, SEMA4F, SEMA7A, SIK2, SKI, SLC25A29, SLC4A8, SLC9A3, SMARCD3, SMPD3, SNAP91, SPSB3, SPTAN1,
ST3GAL3, ST8SIA4, STAG3, STMN4, SUSD6, SYT11, SYT13, TBC1D24, TCAF1, TESK2, THAP8, TLE1, TLN2, TMCC2, TMEFF1, TMEM175, TMEM198B, TMEM59L, TMEM91, TMTC2, TPPP, TRO, TTBK1, TTC12, TTLL1,
UNC119, USP11, WBP1, WDR19, WDR97, WFS1, YEATS2, YPEL1, ZBTB7C, ZC3H10, ZCCHC12, ZCCHC14, ZER1, ZFP41, ZFTRAF1, ZKSCAN7, ZNF135, ZNF250, ZNF445, ZNF471, ZNF497, ZNF554, ZSCAN18, ZSWIM8, ZXDC

Down-regulated or lower (250):
AADACP1, ACAT2, ACOXL, ACY1, ADA, ADAMTS14, ADAMTSL4, ADCYAP1, ADM2, AGMAT, AGR2, AGT, AK5, ALDH1A1, ALDH1L2, ALX4, ANK1, ANK3, ANKRD19P, ANKRD6, ANO9, ANXA2, ARHGAP9, ARHGEF6, ARPC1B,
BDH1, BHLHE40, BRIX1, BTN3A2, C2CD4A, CADPS, CALB2, CALD1, CAPN2, CARS1, CAST, CCKBR, CD63, CDC25A, CDH13, CEMIP, CHMP4C, CHRDL1, CHRNA1, CHRNA3, CLIC1, CMTM7, CNRIP1, COA7, COL16A1,
COL17A1, COL22A1, COL4A4, COL4A6, CPLX3, CPNE7, CRABP1, CYB5A, DAAM2, DACT1, DCT, DDIT4, DDN, DDX21, DENND2D, DEPTOR, DGKB, DHCR24, DHRS7, DIAPH2, DLAT, DMRTA1, DNAJC22, DNASE2, DOCK9,
DSC2, DSCAM, DTX3L, DUSP4, ECH1, ECI2, ELOVL6, ENO3, FAAH2, FABP7, FAM178B, FAM3B, FERMT1, FKBP10, FUCA2, FXYD3, GABRA4, GLS2, GLYATL3, GPNMB, GRIP1, GTF3C6, GUCY1B2, HMGCS1, HORMAD1,
HOXB5, HOXB9, HR, HSD17B13, HSPA5, HSPA9, HTR3A, IGSF10, IL12RB2, INHBE, IRAK1, ISL1, KCNA1, KCNQ4, KCNT1, KLHL3, KLHL41, LAD1, LDB3, LDLR, LGALS9C, LGI2, LRRC59, LRRTM1, MAP3K5,
MAPK13, MARS1, MARVELD1, MBNL3, MCTP2, MEIOC, MGAM2, MRC2, MS4A8, MTHFD1L, MVP, MYO1C, MYOD1, NDST4, NHLH2, NINJ2, NIPAL2, NOTUM, NQO1, NR0B1, NRN1, NUPR1, OAS3, OCIAD2, OLFM3,
OVOS2P, OXCT1, P2RX5, PAICS, PAQR5, PARP14, PARP9, PAX5, PBDC1, PCCA, PCK2, PCSK1, PCSK2, PDE8B, PDLIM1, PDLIM2, PHGDH, PIK3AP1, PIR, PKD1L3, PKIB, PLA2G3, PLCB2, PLEKHA2, PLS3,
PLXNA2, PON2, PPEF1, PPFIA2, PRDM13, PRORP, PRSS1, PRSS2, PTK2B, PTK6, PYCR1, RAB13, RAB29, RAB3B, RAMP2, RASGRP1, RASGRP2, RASSF6, RBM24, RCAN2, RGS4, RIPPLY3, RP11-726G1.1, RPS11P6, RXRG,
RYR3, S100A13, SALL4, SARDH, SCD, SEC14L4, SERGEF, SERPINF1, SFN, SHANK2, SIX4, SLC18A1, SLC35D3, SLC38A5, SLC39A11, SLC44A3, SLC4A10, SLC7A11, SLC7A5, SMYD3, SORBS3, SPRY1, STEAP3, SUCLG2, TFR2,
TGFB3, THBS4, TIMCC, TIMP1, TRAF3IP2, TRAF5, TRBC2, TREML2, TRIM9, TSPAN1, TSPO, TYW3, UAP1L1, UFC1, UMODL1, UROD, USP18, USP41P, VPS35L, VXN, XBP1, YARS1, ZCCHC3, ZNF385C, ZP1

Study: GSE155923
